Vehicle Treated PBMCs From Friedreich Ataxia Carriers Vs Controls GSE30933
Mus musculus, Enrichr library HDSigDB Mouse 2021

Study: GSE30933
Set type: gene signatures collected for Huntington's disease research
Resource: https://www.hdinhd.org/

Genes (937):
Abcc5, Abhd4, Abi1, Ablim1, Abt1, Abtb1, Acadvl, Acap3, Acat2, Accs, Acsbg2, Actn1, Ada, Adam15, Adam22, Adamtsl4, Adck5, Adhfe1, Adk, Adnp, Ado, Adora3, Adprm, Agap3, Ago2,
Ahctf1, Akap13, Aldh3b1, Aldoc, Alg3, Alkbh3, Amt, Ang6, Ank3, Ankfy1, Ankhd1, Anln, Ano10, Anxa11, Ap2m1, Ap3b1, Apbb3, Apc2, Aplf, Apobr, Apool, Arap2, Arhgap12, Arhgap27, Arhgap30,
Arhgap33, Arhgap4, Arhgef11, Arhgef2, Arhgef40, Arid1a, Arid3a, Arl6ip1, Armcx2, Arpc4, Asah1, Asb1, Ascc1, Ascl4, Asgr2, Aspm, Aspscr1, Asxl2, Atf6b, Atg16l2, Atp13a1, Atp1b1, Atp2c1, Atp6v0a1, Atp6v0a2,
Atp6v0c, Atxn2, Avpi1, Axl, B4galt1, Bag6, Bahd1, Baz1a, Bccip, Best1, Birc6, Bloc1s5, Bmf, Bmp2k, Bnip3, Bpnt2, Brca1, Brcc3, Brd4, Bricd5, Bscl2, Bub1b, Bzw2, C1qbp, C1qtnf6,
C5ar1, Cabyr, Cacna2d3, Cacna2d4, Camk1, Camk1d, Camkk2, Camkmt, Capg, Capn3, Capza1, Casd1, Cat, Catip, Cav3, Cbr3, Ccdc102a, Ccdc120, Ccdc71, Ccna2, Ccnb2, Ccnd1, Ccnd2, Ccne1, Ccnh,
Ccni, Ccs, Cct4, Cd28, Cd320, Cd33, Cd4, Cd44, Cdc123, Cdc25a, Cdca2, Cdca7, Cdh23, Cdk1, Cdk10, Cdk12, Cdk17, Cdk5rap3, Cdk6, Cdkn3, Ceacam2, Celf6, Cenpa, Cenpe, Cenpf,
Cep135, Cep20, Cep350, Cep55, Cerk, Cfap47, Cfp, Cggbp1, Chaf1b, Chd3, Chd8, Chek1, Chrnb2, Chst13, Cideb, Ckap2l, Ckap5, Clasp1, Clec11a, Clic5, Clip2, Clns1a, Clptm1, Cmc2, Cmss1,
Cnksr3, Cnn3, Cnot1, Cog1, Cog4, Col6a2, Col6a3, Colec12, Comt, Coq10b, Cox10, Cpne1, Cpsf1, Crtap, Cryzl1, Csad, Csnk1g3, Cstf3, Ctnnal1, Ctsd, Cuedc1, Cwc25, Cyp20a1, Cyp7b1, Cyth4,
Dagla, Dars2, Dazap2, Dbp, Dck, Dctpp1, Dcun1d5, Dcxr, Ddah2, Ddias, Ddt, Ddx21, Ddx47, Def8, Dek, Dennd1c, Denr, Dgcr6, Dhrs9, Diaph1, Dido1, Dkc1, Dlat, Dlgap5, Dnaaf5,
Dnaaf6, Dnajb2, Dok2, Dpep2, Dpp7, Dscc1, Dtl, Dtx1, Dusp12, Dynlrb1, Dynlt2b, Ebna1bp2, Ece2, Eda, Edem3, Eef1akmt3, Eef1e1, Eepd1, Efhb, Ehd4, Eif4a2, Eif4ebp2, Eif4g2, Eif5a, Elavl1,
Elf4, Elp2, Eml4, Emp1, Entpd7, Epc1, Epm2a, Erh, Ero1a, Etf1, Etfdh, Evi2, Exo1, Exoc3, Exosc6, F2rl1, F5, Faah, Fam107b, Fam171a1, Fam193b, Fam20b, Fam234a, Fam3a, Fam89a,
Fanci, Farsb, Fbln7, Fbxo42, Fbxo5, Fbxo7, Fbxw7, Fcgrt, Fes, Fkbp11, Flad1, Flcn, Flnb, Foxo1, Frmd3, Fzd3, Gaa, Gab3, Gabbr1, Galk1, Gar1, Gas6, Gatad2b, Gba2, Gbp2b,
Gdi1, Gdpd5, Gemin2, Gfi1, Ggnbp2, Gimap4, Gipc1, Glb1, Glo1, Glra1, Glrx5, Gmnn, Gmppa, Gnai2, Gnas, Gne, Golga7, Gorab, Gorasp1, Gpbar1, Gpn1, Gpr142, Gpr162, Gpr171, Gpr26,
Gpr35, Gprasp3, Gpx1, Gpx7, Gramd1c, Grm2, Grn, Gsdma2, Gtpbp2, Gtpbp4, Hacd4, Haus2, Hcst, Hectd3, Hemk1, Hes6, Hgs, Hipk2, Hk3, Hmgcl, Hmmr, Hoxa7, Hoxb4, Hpdl, Hrh1,
Hsp90aa1, Hspa14, Hspa1l, Hspa8, Hspa9, Hsph1, Hyal3, Ica1l, Id2, Id3, Idh2, Idh3g, Iffo1, Ifi27l2b, Ift38, Igfbp4, Igflr1, Igsf9b, Il10, Il17rb, Il1f10, Il2ra, Il2rb, Ino80d, Ints6,
Ipcef1, Irf2bp2, Irs1, Itch, Itga5, Itk, Itpr1, Itsn1, Jaml, Josd2, Jsrp1, Jup, Kcmf1, Kctd20, Kctd7, Khdrbs1, Kif14, Kif15, Kif18a, Kif20a, Kif23, Kif2a, Kif2c, Kifc2, Kmt5c,
Krt72, Krt73, Lactb2, Lair1, Lamtor4, Laptm4b, Lcn12, Ldb2, Ldha, Ldlr, Ldoc1, Lef1, Lemd3, Lgals1, Lgals2, Lgmn, Lif, Lig3, Lins1, Lmbrd1, Lmna, Lmo7, Loxl3, Lpar6, Lpin1,
Lpp, Lrch4, Lrrc45, Lrrc9, Lrsam1, Lsm5, Ltbp2, Ltbp4, Ltv1, Ly86, Lyl1, Lypla1, Lyrm4, Lysmd1, Lztr1, M1ap, Macf1, Mad1l1, Magee2, Man1b1, Man2a1, Man2c1, Map3k3, Map3k6, Map4,
Map4k1, Mapk1, Marchf2, Marchf3, Marco, Matr3, Mbd6, Mcm4, Mcm7, Mcoln1, Mdm4, Med12, Med25, Med4, Melk, Meox1, Metrnl, Mettl14, Mettl16, Mff, Mgat1, Mgll, Mib2, Mical1, Mkln1,
Mmadhc, Mob3a, Mocs3, Mpc2, Mpzl3, Mrpl1, Mrpl11, Mrpl13, Mrpl18, Mrpl3, Mrpl32, Mrps10, Mrps17, Mrps33, Mrps6, Mrto4, Msr1, Mtch2, Mtrr, Mtx2, Myb, Mybl2, Mycbp2, Mycn, Myh10,
Myo1b, Myo1f, Myo7a, Myo9b, Naca, Nadk, Nadsyn1, Nae1, Nagk, Nat8f6, Naxe, Nbn, Ncapg, Ncf4, Nck2, Ndc1, Ndfip2, Ndufb5, Nek1, Nfat5, Nfix, Nfkbia, Nfkbid, Niban3, Nip7,
Nisch, Nlrp3, Nmral1, Noct, Nod2, Nop16, Noxa1, Npepl1, Nrbp2, Nrep, Nrros, Nsd1, Nsmf, Nsun5, Nubp1, Nudt14, Nudt16, Nup155, Nup205, Nupr1, Nusap1, Nxt1, Ociad2, Oip5, Olfm1,
Olig1, Ophn1, Oprd1, Orai3, Orc1, Osbpl7, Osgin1, Otud4, P2rx1, P3h1, Pacs2, Paics, Paip2, Paqr4, Parp10, Parvg, Patj, Pax8, Pbk, Pcdha2, Pced1a, Pcf11, Pcgf6, Pcnp, Pdcd10,
Pdcd5, Pf4, Pfkfb4, Pgm1, Pgm2l1, Phf20, Phf21a, Phykpl, Piezo1, Pigk, Pigq, Pilrb2, Pim1, Pla2g15, Plcb2, Plcd1, Plec, Plekho2, Plk1, Plxna3, Pmepa1, Pmpcb, Pno1, Pnpla7, Pogk,
Poglut3, Pole2, Pole3, Polq, Polr1b, Polr1f, Pomt1, Ppihl, Ppp2r2b, Prdm14, Prg4, Prim1, Prlr, Prr15l, Psap, Psat1, Psip1, Psma2, Psma3, Psmb2, Psmb9, Psmd11, Psmd13, Psme1, Pstpip1,
Ptcd1, Ptk2, Ptma, Ptms, Pus3, Pus7, Pycard, Pycr1, Pygb, Qtrt2, Rab10, Rab22a, Rab24, Rab29, Rab2a, Rab2b, Rab3gap1, Rab4b, Rad51c, Rad54l, Radx, Rapgef1, Rapgef6, Rasal1, Rassf2,
Rassf4, Rassf7, Raver1, Rbks, Rbm15, Rbm22, Rbm43, Rbp7, Rcc1, Rcl1, Rcn3, Rdh10, Rdm1, Recql, Relch, Renbp, Rfc5, Rft1, Rgl2, Rgs12, Rhog, Rif1, Rilp, Rims4, Riok1,
Riox1, Ripk3, Rnase1, Rnase10, Rnase4, Rnase6, Rnaseh1, Rnf123, Rnf125, Rnf141, Rnf144a, Rnf145, Rnf166, Rnf19a, Rnf216, Rnh1, Rnls, Rnpep, Rnpepl1, Rpap2, Rpl27a, Rpl34, Rplp1rt, Rpp40, Rprml,
Rps16, Rps6ka3, Rps6kb1, Rpusd4, Rrbp1, Rrm1, Rrp15, Rrs1, Rsbn1, Rtn4r, Sapcd2, Scaf4, Scamp2, Scarb1, Scnm1, Scnn1a, Sco1, Sdad1, Sde2, Sdr16c5, Sds, Sec62, Selenoh, Selenoo, Serbp1,
Serpine2, Serpinf2, Setd3, Sf3a2, Sfmbt2, Sfswap, Sft2d3, Sfxn1, Sfxn2, Sgpp1, Sh2d4b, Sh3tc1, Sharpin, Shfl, Shkbp1, Sigirr, Ska1, Ska2, Ska3, Slc12a9, Slc16a11, Slc25a10, Slc25a17, Slc25a19, Slc25a34,
Slc25a36, Slc25a40, Slc26a11, Slc26a6, Slc27a1, Slc27a2, Slc27a3, Slc29a3, Slc30a5, Slc33a2, Slc35b3, Slc37a2, Slc38a11, Slc38a7, Slc39a14, Slc5a11, Slc5a3, Slc5a8, Slc67a1, Slc7a1, Slc9b2, Smarca4, Smc3, Smg1, Snapc2,
Snhg11, Snrk, Snta1, Snx24, Snx8, Sorbs3, Spata20, Spatc1l, Spc25, Spindoc, Spsb3, Srebf1, Srf, Srpk1, Ss18l2, Ssh3, Stat1, Stil, Stip1, Stk39, Stmn3, Stn1, Strn4, Stxbp2, Suds3,
Sult1a1, Suv39h2, Suz12, Syncrip, Syne2, Syt15, Szrd1, Tab1, Taf10, Taf15, Taf5l, Taf8, Tagap, Tagln, Taok1, Tatdn1, Tbc1d10c, Tcaf2, Tcf25, Tcirg1, Tent4b, Tent5c, Tfam, Tfpt, Tfrc,
Tgif2, Tgm6, Thrap3, Timeless, Timm17a, Timm17b, Timp1, Tmc6, Tmc8, Tmem106c, Tmem120a, Tmem121, Tmem143, Tmem175, Tmem200a, Tmem219, Tmem234, Tmem237, Tmem255b, Tmem80, Tmem87a, Tmem97, Tmsb15a, Tmub2, Tmx2,
Tnfrsf10b, Tnfrsf1b, Tnk2, Tnnt1, Tom1, Tomm20, Top2a, Top3b, Tpm2, Tpr, Tpra1, Tpx2, Tram1, Trem2, Trim37, Trim38, Trim44, Trim47, Triobp, Trip13, Trip6, Trmt1, Trmt10a, Trmt44, Trnt1,
Trpm4, Trrap, Trub2, Tspan15, Tspan31, Tspan32, Tspan4, Tspan5, Tst, Ttc19, Ttc21a, Ttk, Ttyh2, Tubg2, Tubgcp6, Twnk, Tyk2, Tyms, Uba7, Ubap2, Ube2d3, Ube2g1, Ube2j1, Ube2t, Uchl5,
Uckl1, Ucp2, Uqcr10, Uqcrh, Uri1, Usp9x, Usp9y, Utp15, Vav2, Vbp1, Vcp, Vdac2, Vegfb, Vezf1, Vkorc1, Vma21, Vps28, Wdr12, Wdr13, Wdr81, Wtap, Xbp1, Xiap, Ypel3, Ywhaq,
Zbtb20, Zbtb40, Zbtb48, Zdhhc20, Zdhhc23, Zdhhc7, Zgpat, Zmynd10, Znhit3, Zwint, Zyg11b, Zyx
